# GSE135514 8 V 0 DASATINIB HUMAN

Organism: Homo sapiens
Source: Enrichr library RummaGEO DrugPerturbations 2025
Set type: genes differentially expressed after treatment with a drug or compound
Resource: https://rummageo.com/

Up-regulated or higher (1196):
A1BG, A2ML1, AAAS, AASDH, ABCA12, ABCA5, ABCC4, ABHD3, ABLIM3, ACAD10, ACAD11, ACBD4, ACOX1, ACP5, ACSL1, ACSM3, ACSS1, ACTR8, ADAMTS17, ADSS1, AGTPBP1, AGXT, AHI1, AHNAK2, AIRIM,
AK1, AKR1B10, AKTIP, ALDH18A1, ALDH1L1, ALDH3B1, ALG11, ALG2, ALKBH5, ALPK1, ALPL, ALPP, AMN, AMPD2, ANGEL1, ANGPTL6, ANKRD1, ANKRD27, ANKRD42, AP1G1, AP2B1, AP3D1, AP4B1, AP5B1, APBB3,
APLP1, APMAP, APOL2, APOL3, ARCN1, ARF4, ARFGAP3, ARFGEF2, ARFGEF3, ARG2, ARHGDIG, ARHGEF10, ARIH2, ARL14EP, ARL2BP, ARPC3, ARV1, ARX, ASB9, ASCC2, ASIC3, ASL, ATF3, ATF6, ATG13,
ATG2B, ATG3, ATG4A, ATG9B, ATM, ATOSB, ATP10B, ATP1A2, ATP2A2, ATP2C1, ATP5MC1, ATP6AP2, ATP6V0A1, ATP6V0A2, ATP6V1D, ATP8B2, ATP9B, ATRN, B4GALT7, BAIAP2L2, BAIAP3, BBS4, BBS9, BCAN, BCAS2,
BCKDHB, BCL11B, BDKRB2, BEST1, BET1, BEX2, BEX4, BIN1, BIRC2, BIRC7, BIVM, BLZF1, BNIP3, BOD1, BORA, BPNT2, BRSK1, BSDC1, BTBD19, BTRC, C10orf88, C11orf24, C17orf100, C1D, C1orf52,
C2CD2L, C2orf68, C2orf81, C5AR1, C6orf62, C6orf89, C9orf72, CACNA2D2, CADPS, CALCOCO1, CALCOCO2, CALCRL, CALU, CAMLG, CAPN7, CARMIL3, CARS2, CASP9, CASTOR1, CATSPERG, CBFA2T2, CBX7, CC2D1B, CCDC144A, CCDC180,
CCDC200, CCDC40, CCDC47, CCDC9, CCL26, CCNP, CCNT1, CCR2, CD163L1, CD248, CD63, CD68, CDC26, CDC50A, CDHR2, CDK15, CDK20, CDK5RAP3, CDK7, CDON, CDR2, CEBPG, CELSR3, CENATAC, CEP104,
CEP112, CEP43, CEP76, CERT1, CETN2, CFAP119, CFAP251, CFAP263, CFAP36, CFAP43, CFAP44, CFAP57, CFAP61, CFAP73, CFAP96, CFAP99, CHCHD7, CHKA, CLCN4, CLCN6, CLDN15, CLDN2, CLIC3, CLIP3, CLIP4,
CLPB, CLTC, CNGB1, CNN1, CNOT9, CNPY2, CNRIP1, COA7, COG1, COG3, COG6, COG8, COL4A3, COMMD9, COPA, COPB1, COPB2, COPG1, COQ10B, COQ4, COQ5, COX19, COX7A2L, CPAP, CPLX1,
CPLX3, CPVL, CREB3L4, CREG2, CRELD2, CRIPT, CRLS1, CRY2, CRYBG3, CSAD, CSF2RB, CTHRC1, CTSF, CUTA, CUZD1, CXXC1, CYB561D1, CYB5D1, CYCS, CYGB, CYLD, CYP27B1, DAB2, DACT3, DAD1,
DALRD3, DAPK3, DCAF10, DCAF13, DCAF16, DCAF5, DCAF8, DCDC1, DCLK2, DCUN1D3, DDB1, DDIT3, DDR2, DDX1, DDX18, DDX19A, DDX42, DDX47, DDX50, DDX51, DEDD2, DENND2C, DERL1, DERL3, DESI2,
DFFB, DGKA, DHDDS, DIABLO, DIS3, DMAP1, DMRT1, DMXL2, DNAAF3, DNAH2, DNAI7, DNAJA3, DNAJB11, DNAJB2, DNAJB4, DNAJC10, DNAJC12, DNAJC25, DNAJC3, DNAJC4, DNHD1, DNTTIP1, DOK3, DPAGT1, DPH7,
DPP8, DPP9, DQX1, DRC3, DRC8, DUSP12, DUSP8, DUSP9, DYNC1LI2, DYRK3, DYRK4, EDEM1, EEF1A1, EEF1AKMT3, EEF2K, EFCAB14, EGFL7, EIF2AK3, EIF2AK4, EIF2B1, EIF2B3, EIF2D, EIF3K, ELOVL4, ELP2,
ELP5, EMC7, EMD, EML1, EML6, EN2, ENTPD4, ENTPD7, ENTPD8, ENTREP1, EOLA1, EPOR, EPRS1, EPSTI1, ERCC5, ERLEC1, ERLN, ERN1, ERP44, ESR2, ESYT3, EVI2B, EVI5, EXD2, EXOC8,
EXOSC1, EXT1, EXTL2, FABP3, FAF2, FAHD1, FAM156A, FAM162A, FAM177A1, FAM184B, FAM220A, FAM227A, FAM229B, FAM47E-STBD1, FAM8A1, FAM91A1, FAN1, FAR1, FBXL16, FBXO16, FBXO25, FBXO33, FBXO38, FBXO4, FBXO6,
FBXO8, FBXW2, FBXW8, FFAR4, FGF1, FGF21, FHIP1B, FIBIN, FKBP10, FKBP11, FKBP14, FKBP15, FKBPL, FLNC, FMN1, FNTA, FOCAD, FOSB, FOXO3, FSTL3, FTL, FTSJ1, FUCA1, FXR2, GAK,
GANAB, GAR1, GARS1, GATD3, GCC1, GCGR, GDAP2, GFPT1, GFUS, GGCX, GHITM, GIPR, GK, GLG1, GLIS3, GLRX2, GLT8D1, GMPR2, GNAI2, GNAL, GNL2, GNMT, GOLGA1, GOLGA2, GOLGA3,
GOLGA8B, GOLGA8N, GOLGB1, GOLPH3L, GOLT1A, GOLT1B, GON7, GOSR1, GOSR2, GPAT3, GPATCH1, GPATCH2L, GPN2, GPNMB, GPR107, GPR155, GPR173, GPT, GPX8, GRAMD1B, GRIN2C, GRM6, GSDMB, GTF2B, GTF2F1,
GTPBP2, GZF1, H2BC15, HBEGF, HBP1, HDAC6, HDLBP, HEATR5A, HECTD3, HERPUD1, HGSNAT, HILPDA, HLA-DMA, HM13, HMBOX1, HMGCS1, HOOK2, HSD17B7, HSP90B1, HSPA13, HSPA5, HTRA3, HYAL3, HYOU1, IARS1,
ICA1L, ICAM3, IFI27L1, IFRD1, IFT172, IFT20, IGFN1, IKBIP, IKZF3, IL17RC, IL6R, IMP4, INA, ING4, INHBE, INKA2, INPP5K, INSIG2, INTS10, INTS4, IPPK, IQANK1, IQSEC2, IQUB, IRAK3,
IRF6, IRGQ, ISCU, ISG20L2, ISL2, ITGA1, ITGAX, IZUMO4, JAK1, JAK3, JAKMIP3, JMJD6, JUND, KBTBD7, KCNAB3, KCNH2, KCNIP2, KCNK1, KCNK6, KCTD11, KCTD5, KCTD7, KDELR2, KDELR3, KDM3A,
KDM5A, KDM6A, KHDC4, KIAA0513, KIF1A, KIF20B, KIFBP, KLC4, KLHDC10, KLHDC2, KLHDC7B, KLHL15, KLHL28, KLHL35, KRTCAP2, L3HYPDH, LACTB, LAMA1, LAMP1, LAMTOR3, LAMTOR5, LARP1B, LARP6, LARS1, LCA5L,
LCMT1, LCN12, LDHD, LDLRAD1, LGR5, LIN37, LIN7B, LINS1, LMAN1L, LMCD1, LMNB2, LONP1, LOX, LOXL1, LPCAT1, LPIN2, LRRC27, LRRC41, LRRC73, LRRIQ3, LTAP1, LTB4R, LTBP4, LY6G5B, LYPD3,
LYRM9, LYST, LZTFL1, MACROH2A1, MAGEH1, MAGI1, MAGOHB, MAN1B1, MAN1C1, MANEAL, MAP1B, MAP1LC3B, MAP3K12, MAP3K21, MAPK15, MAPRE3, MARCHF8, MARCHF9, MARVELD1, MBD1, MCAM, MED10, MED29, MED8, MFAP3,
MFF, MFSD2A, MGST3, MIA3, MIGA1, MIPEP, MKRN1, MKRN2, MKRN2OS, MLEC, MMAB, MMP1, MMS19, MMUT, MOCOS, MON1B, MON2, MORN1, MORN4, MORN5, MPC1, MROH6, MRPL18, MRPL37, MRPL55,
MRPS22, MRS2, MSANTD4, MSTO1, MTMR7, MTO1, MTOR, MTURN, MUC4, MXD1, MYCL, MYNN, MYO7A, MYOM1, NAA10, NAA35, NABP2, NADK2, NANOS3, NAP1L5, NAPSA, NARS1, NAT16, NBR1, NCAN,
NCDN, NCR3LG1, NDEL1, NDUFS1, NDUFV3, NECAB2, NECAP1, NEK10, NEK11, NELFE, NEURL4, NFKB2, NFX1, NGEF, NHLRC1, NHP2, NIBAN1, NKAP, NKX6-1, NLRP1, NOCT, NOL4, NOL6, NOL7, NOM1,
NOMO2, NPHS1, NPIPB15, NPRL2, NR4A3, NRBF2, NSUN2, NUCB2, NUS1, NXPE3, NXT1, OCEL1, OCIAD1, ODAD3, ODAD4, OS9, OSBP, OSBPL2, OTOP2, OTUD1, OTUD5, OVGP1, OVOL1, OXNAD1, OXSM,
P2RX7, P3H1, P3H2, P3H4, P4HA2, P4HB, PAMR1, PANX2, PARM1, PARP6, PCBD2, PCDH7, PCDHAC1, PCGF1, PCNX4, PCSK4, PCYT1A, PCYT2, PDCD1, PDE4A, PDE4DIP, PDGFRL, PDHB, PDHX, PDIA2,
PDIA4, PDPK1, PDXDC1, PEAR1, PEG10, PER1, PES1, PGAM2, PGM3, PGP, PGRMC2, PHAF1, PHF1, PHF20L1, PHKA1, PHYH, PI4K2A, PI4KA, PIAS3, PIGA, PIGL, PIK3C3, PIP4K2C, PIP4P1, PITRM1,
PIWIL2, PIWIL4, PJA2, PLA2G12A, PLA2G4C, PLD6, PLPP5, PMM2, PNMA6A, PNMA8A, PNO1, PNPLA7, PNPLA8, POFUT2, POLR1B, POLR3A, POLR3D, POLR3E, POMT2, POU2F2, PPAN-P2RY11, PPARA, PPFIA3, PPIL2, PPIP5K2,
PPM1H, PPM1K, PPP1R11, PPP1R15A, PPP1R15B, PPP1R3E, PPP1R3G, PPP2R5B, PPWD1, PRADC1, PRDX5, PREPL, PRICKLE1, PRKAB1, PRKAR2A, PRMT5, PRMT9, PROS1, PRPF19, PRPH2, PRSS16, PSMC4, PSMD13, PSMD8, PSMD9,
PSORS1C1, PTGES2, PTK2B, PTK6, PTPN22, PTPRM, PTPRR, PTRH2, PWP1, QPCTL, RAB11FIP5, RAB22A, RAB26, RAB30, RAB39B, RAB3GAP2, RABGEF1, RABL2B, RARB, RASA3, RASAL3, RASGRP1, RBKS, RBM19, RBM4B,
RBSN, RETREG1, REXO2, RGL3, RGPD1, RGS16, RGS9BP, RHCE, RHOQ, RING1, RINT1, RIOX2, RLBP1, RLIM, RNF113A, RNF141, RNF181, RNF216, RNF41, RNMT, ROPN1B, RORC, RPN1, RPS6KA2, RPS6KC1,
RRAGC, RRAGD, RRAS, RRBP1, RRN3, RRP12, RTF2, RTL10, SAR1B, SARAF, SARM1, SAT2, SAXO2, SCAMP3, SCARB1, SCARF1, SCEL, SCFD2, SCGB1D1, SCN3B, SCO2, SDCBP2, SDE2, SEC11C, SEC13,
SEC16A, SEC22A, SEC22B, SEC23A, SEC23B, SEC23IP, SEC24A, SEC24C, SEC24D, SEC31A, SEC61A1, SEC61G, SELENOI, SELENOK, SELENOM, SELENOS, SEMA3B, SENP2, SENP5, SEPHS2, SERP1, SERPINA1, SERPINB6, SERTAD3, SETD7,
SEZ6L2, SF3A3, SF3B1, SFXN3, SGCE, SH3BGRL, SH3GLB1, SHC2, SHOX2, SIAH2, SIDT2, SIGLEC1, SIKE1, SIRT2, SKIC2, SKIC8, SLC17A5, SLC18B1, SLC1A1, SLC1A4, SLC22A15, SLC22A17, SLC25A22, SLC25A32, SLC25A38,
SLC25A44, SLC25A46, SLC25A51, SLC26A7, SLC29A3, SLC2A10, SLC30A4, SLC30A5, SLC30A9, SLC31A1, SLC35E1, SLC35F6, SLC37A3, SLC38A12, SLC39A13, SLC39A7, SLC41A2, SLC50A1, SLC60A1, SLPI, SMAP2, SMARCAL1, SMCR8, SMIM11, SMIM14,
SMPD1, SMYD5, SNAPC3, SND1, SNIP1, SNPH, SNTB1, SNX19, SOAT1, SOCS4, SPAG16, SPAG9, SPART, SPATA17, SPEF1, SPEF2, SPNS1, SPTY2D1, SQSTM1, SRP54, SRPRA, SS18L1, SSBP1, SSR4, STARD3NL,
STARD4, STAT2, STC2, STK40, STT3A, STX16, STX4, STX5, STYXL1, SUCO, SUGT1, SUN1, SUPT5H, SUPV3L1, SWI5, SYAP1, SYP, SYPL2, SYT4, SYT5, SYTL1, SYTL5, SYVN1, SZT2, TACC1,
TAF13, TAF5, TAF9, TAFA4, TARS3, TAS2R4, TASP1, TBC1D17, TBC1D23, TCEAL9, TCTA, TDRKH, TEX36, TFF2, TGDS, THAP7, THAP8, TIGD4, TIGD5, TIMMDC1, TIMP1, TLCD2, TM2D2, TM9SF2, TM9SF3,
TMC4, TMCO1, TMED4, TMEM151A, TMEM167A, TMEM178B, TMEM182, TMEM184A, TMEM198, TMEM205, TMEM216, TMEM223, TMEM248, TMEM263, TMEM39A, TMEM40, TMEM41B, TMEM50B, TMEM61, TMEM62, TMEM63C, TMEM67, TMF1, TMUB2, TMX2,
TNFAIP8L2-SCNM1, TNIK, TNKS, TNNI3, TOMM6, TOR1AIP2, TOX4, TP53BP1, TPD52L2, TPMT, TPRG1L, TPT1, TRAK2, TRAM2, TRIM38, TRIM4, TRIM52, TRIM7, TRMT112, TRMT2A, TRMU, TRPM8, TRPV3, TRUB2, TSC1,
TSC22D2, TSLIG3A, TSNAX, TSPAN5, TSTD2, TTC21A, TTC8, TTLL11, TTLL3, TUBA4A, TUSC2, TXNDC11, UAP1, UAP1L1, UBA5, UBA6, UBE2B, UBE2M, UBE4A, UBFD1, UBR1, UBR2, UCHL1, UCHL3, UFD1,
UFM1, UGGT1, UGGT2, ULK4, UNC13B, UNC5CL, UPRT, USP15, USP36, UTP6, VEPH1, VIRMA, VMAC, VPS26C, VPS33A, VPS39, VPS53, VSIG10L, WARS1, WDR19, WDR25, WDR26, WDR36, WDR5B, WDR74,
WHAMM, WHR1, WIPI1, WRN, XKR8, XPC, XPNPEP1, XRRA1, YAE1, YIF1A, YIPF2, YIPF4, YIPF5, YKT6, YPEL4, YTHDF1, ZBTB43, ZBTB5, ZDBF2, ZDHHC16, ZFAND2A, ZFYVE28, ZIC4, ZMYM5, ZNF10,
ZNF12, ZNF140, ZNF222, ZNF226, ZNF229, ZNF26, ZNF274, ZNF275, ZNF283, ZNF331, ZNF337, ZNF394, ZNF417, ZNF432, ZNF44, ZNF460, ZNF526, ZNF529, ZNF543, ZNF547, ZNF548, ZNF550, ZNF559, ZNF568, ZNF577,
ZNF587, ZNF594, ZNF598, ZNF599, ZNF622, ZNF664, ZNF674, ZNF7, ZNF70, ZNF75D, ZNF839, ZNF841, ZNF865, ZNF879, ZNHIT1, ZNRD2, ZPR1, ZSCAN30, ZSWIM8, ZXDC, ZZEF1

Down-regulated or lower (1794):
AADAC, AADAT, ABCC3, ABHD17C, ABL1, ABL2, ABTB2, ACER3, ACKR2, ACLY, ACOX2, ACP2, ACSF2, ACTG1, ACTN1, ACTR3, ACTR3B, ACVR1B, ACY3, ACYP1, ADAMTS4, ADAMTS7, ADAT2, ADD1, ADGRA3,
ADGRE2, ADGRE5, ADGRG6, ADNP, ADORA1, ADORA2B, ADRB2, AFAP1, AFAP1L2, AGR2, AHCY, AIF1L, AK3, AK4, AKAP1, AKAP5, AKR1B10, AKR1C1, AKR1C2, ALDH1A1, ALDH1A2, ALDH1A3, ALDH1B1, ALDH4A1, ALDH5A1,
ALDH7A1, ALG6, AMBRA1, AMIGO1, AMOT, ANAPC7, ANKFY1, ANKH, ANKRD13B, ANKRD22, ANKRD35, ANLN, ANO1, ANO7, ANP32B, ANXA11, ANXA2, ANXA8L1, AP1M2, AP1S1, AP3M2, APCDD1, APOBEC3B, APOBEC3C, APP,
AQP2, ARAP3, AREL1, ARHGAP11A, ARHGAP19, ARHGAP23, ARHGAP25, ARHGAP28, ARHGAP30, ARHGAP31, ARHGAP32, ARHGAP40, ARHGAP8, ARHGDIB, ARHGEF26, ARHGEF39, ARID5A, ARK2C, ARL2, ARL4C, ARL6IP1, ARMC7, ARRB1, ARRDC2, ARSD,
ARSH, ART3, ASCC1, ASH2L, ASIC1, ASPM, ASRGL1, ASTN1, ATAD2, ATAD5, ATF5, ATP13A5, ATP1A4, ATP1B1, ATP2A3, ATP2B4, ATP6V0D2, ATP6V0E1, ATP6V1C2, ATP9A, ATXN10, ATXN1L, AUNIP, AURKB, AXIN1,
AXIN2, AZGP1, B3GALNT2, B3GALT5, B3GNT7, B4GALNT1, B4GALNT3, B4GALT2, B4GALT3, B4GALT5, BACC1, BACE1, BACE2, BAG1, BARD1, BARX2, BATF, BAZ1A, BCKDK, BCL11A, BCL11B, BCL2L1, BCL2L11, BCL2L12, BCL3,
BCO1, BCOR, BDH1, BEND3, BEND7, BICD2, BIRC3, BIRC5, BLM, BLMH, BMP7, BRI3BP, BRINP3, BRIP1, BTBD3, BTBD8, BTG2, BTN2A1, BTN2A2, BUB1, BUB1B, BYSL, BZW2, C11orf86, C11orf98,
C12orf43, C17orf75, C18orf54, C1orf115, C1QL1, C1QTNF1, C1R, C2CD2, C2orf72, C3, C4orf36, C6orf141, C8orf33, C9orf152, C9orf40, CA2, CABLES1, CACHD1, CACNA1D, CACNB3, CACNG4, CADM4, CALML5, CAMK1D, CAMK2B,
CAMK2G, CAMK2N1, CAMKK2, CAMKV, CAPN1, CAPN13, CAPN2, CAPZB, CARD14, CARHSP1, CARM1, CASP1, CASP14, CASP6, CASTOR2, CATSPERB, CBFB, CBL, CBR3, CBX2, CBX3, CCDC14, CCDC160, CCDC3, CCDC69,
CCDC71L, CCDC77, CCDC86, CCDC88A, CCDC9B, CCHCR1, CCL20, CCL22, CCM2L, CCNA2, CCNB1, CCNB2, CCND1, CCNE1, CCNE2, CCNF, CCT2, CCT4, CCT5, CCT7, CD109, CD44, CD6, CD82, CD83,
CD99L2, CDC123, CDC20, CDC25A, CDC25B, CDC25C, CDC42SE1, CDC7, CDCA2, CDCA3, CDCA7, CDCA8, CDH15, CDK1, CDK14, CDK18, CDK2, CDKN2A, CDKN2C, CDKN3, CEACAM6, CEMIP, CENPA, CENPE, CENPF,
CENPH, CENPK, CENPO, CENPQ, CENPU, CENPV, CEP135, CEP15, CEP152, CEP162, CEP55, CEP78, CERK, CERS1, CERS2, CES1, CFAP20DC, CFLAR, CGAS, CHAC2, CHAF1A, CHAF1B, CHD3, CHDH, CHEK1,
CHEK2, CHMP4B, CHRM1, CHRNA5, CHST11, CHST15, CHST3, CHST9, CHSY1, CHTOP, CHURC1-FNTB, CIART, CIB2, CIB3, CILK1, CIP2A, CISD3, CITED4, CKAP2, CKAP2L, CKAP5, CKS1B, CLCA2, CLCN2, CLDN10,
CLDN8, CLIC1, CLMB, CLN6, CLSPN, CLSTN1, CMIP, CMPK2, CMTM7, CMTM8, CNIH2, CNN3, CNTNAP3, COA1, COCH, COL4A5, COPG2, CORO1A, CORO1C, COTL1, CP, CPAMD8, CPNE1, CPNE2, CPOX,
CPXM1, CRABP1, CRABP2, CRCP, CREB3L4, CRISPLD2, CRTAC1, CRTC3, CRYBG1, CSE1L, CSF3R, CSGALNACT1, CSNK2A2, CSPG5, CSTB, CSTF2, CTDSPL, CTNNB1, CTPS1, CTPS2, CTSB, CTSC, CTSS, CTXN1, CUEDC2,
CUL1, CX3CL1, CXCL1, CXCL10, CXCL16, CXCL17, CXXC5, CYB5D2, CYB5R5, CYFIP1, CYP26B1, CYP27A1, CYP2S1, CYP2U1, CYP4A22, CYP4B1, CYP4Z1, CZIB, DAAM2, DBF4B, DBNDD1, DBNDD2, DCAF12, DCAF4, DCAKD,
DCK, DCLRE1A, DCXR, DDAH2, DDC, DDX52, DDX6, DECR1, DEK, DENND1A, DENND5A, DEPDC1, DEPDC1B, DFFA, DGAT2, DHCR24, DHDDS, DHRS11, DHRS3, DHRSX, DHX15, DHX33, DHX9, DIAPH1, DIPK1A,
DIRAS1, DIRAS3, DIXDC1, DKC1, DLGAP5, DLX1, DMD, DMTN, DNA2, DNAJA2, DNAJC17, DNASE1, DNMT1, DNMT3A, DNMT3B, DOCK9, DOK4, DPF1, DSC3, DSCC1, DTD1, DTL, DTNB, DTNBP1, DTX3L,
DTX4, DUSP16, DUSP4, DUSP6, DZIP1, E2F2, E2F7, E2F8, EBPL, ECE1, ECT2, EDAR, EDARADD, EDN1, EEIG2, EFHD1, EFHD2, EFNA5, EFNB2, EFNB3, EFTUD2, EHHADH, EHMT2, EI24, EIF4A1,
EIF4G2, ELAPOR1, ELFN2, ELMOD3, ELOVL2, EML4, EMP2, ENAH, ENC1, ENOX1, ENTREP3, EPHB2, EPHB3, EPHB4, EPN3, ERAP1, ERAP2, ERCC6L, ERLIN1, ERMP1, ERP27, ERRFI1, ESCO2, ESPL1, ETNK2,
ETV1, ETV4, ETV5, ETV6, EVA1A, EVA1C, EVL, EWSR1, EXO1, EXOC6B, EXOC7, EXOSC2, EXOSC9, EYA2, EZH2, EZR, FAAP24, FAH, FAIM2, FAM107B, FAM111B, FAM117B, FAM171A2, FAM20C, FAM216A,
FAM3D, FANCB, FANCD2, FANCE, FANCG, FANCI, FAR2, FARP1, FASN, FAT1, FAT2, FAXC, FBL, FBLN1, FBXO5, FBXW4, FCHSD2, FERMT1, FEZ2, FGA, FGB, FGD1, FGFR1, FKBP4, FKBP5,
FLOT2, FMNL3, FN3KRP, FOSL1, FOXA1, FOXD2, FOXI1, FOXM1, FOXP4, FOXQ1, FOXRED2, FRAS1, FRMD4A, FRMD4B, FRMD6, FUS, FUT2, FXYD2, FXYD6-FXYD2, FZD5, FZD7, FZD9, GABPB2, GAL3ST4, GALNT1,
GALNT10, GALNT11, GALNT14, GALNT6, GAREM2, GART, GAS2L3, GAS7, GBGT1, GBP1, GBP2, GBP4, GDF11, GEMIN5, GEMIN6, GEN1, GFOD2, GGT5, GGT6, GINS1, GINS2, GINS3, GJA5, GJC3, GJD3,
GLB1L2, GLI3, GLIPR2, GLMP, GLUL, GLYAT, GM2A, GMNN, GNA15, GNAZ, GNB1, GNPTAB, GPATCH4, GPC2, GPD2, GPLD1, GPR12, GPR153, GPR55, GPSM2, GPSM3, GRAMD2A, GRAP2, GRB14, GRHL1,
GRHL2, GRID1, GRIN2B, GRK5, GRK6, GRTP1, GSTA4, GSTCD, GSTM4, GSTO1, GTF2I, GTF3A, GTSE1, GYG2, H1-5, H2AC6, H2AX, H2BC4, H3-3B, HAAO, HACD3, HADH, HAS3, HASPIN, HAUS4,
HAUS8, HCAR1, HDAC1, HDDC2, HDGF, HEATR3, HECA, HECW2, HELLS, HEMK2, HENMT1, HES2, HHAT, HIP1, HIPK2, HJURP, HLA-A, HMGA1, HMGB1, HMGB2, HMGB3, HMMR, HNRNPAB, HNRNPK, HNRNPL,
HNRNPM, HNRNPU, HOMER3, HOXA10, HOXB13, HOXB3, HOXB4, HOXB7, HOXC11, HOXC12, HOXC9, HPDL, HPRT1, HRNR, HS6ST1, HS6ST2, HSD11B2, HSD17B2, HSP90AA1, HSP90AB1, HTR6, HUNK, HYI, HYLS1, IAH1,
ICOSLG, ID4, IER3, IER5, IFFO2, IFIT3, IFITM10, IFNGR2, IGF2BP3, IGFBP2, IGFBP4, IGFBPL1, IGSF3, IKBKE, IL11, IL17RD, IL1R2, IL20RA, IL22RA1, IL22RA2, IL27RA, ILF3, IMMP2L, INCENP, INPP5B,
INSR, INTS12, INTS14, IP6K2, IPO5, IPO9, IQGAP3, IRAK1, IRF2BP2, IRF2BPL, IRF5, IRX3, IRX5, IRX6, ISLR, ISOC1, ITGA2B, ITGA9, ITGAL, ITGAM, ITGB3BP, ITGB5, ITGB6, ITGB8, ITPKB,
ITPR1, IVL, IVNS1ABP, JADE2, JADE3, JCAD, JPH2, KANK2, KAZN, KCNC4, KCNH8, KCNK2, KCNK5, KCNN4, KCNQ4, KCTD3, KDM1A, KDM2B, KDM3B, KHDRBS1, KIAA0040, KIAA0930, KIAA1191, KIAA1217, KIAA1549L,
KIAA1671, KIDINS220, KIF11, KIF13B, KIF14, KIF15, KIF18A, KIF18B, KIF20A, KIF20B, KIF22, KIF23, KIF26B, KIF2C, KIF3C, KIF4A, KIFC1, KIRREL1, KLF12, KLHL23, KLK10, KLK14, KLK6, KLK8, KLK9,
KLRG2, KNL1, KNSTRN, KPNA2, KRT14, KRT19, KRT23, KRT38, KRT4, KRT5, KRT6A, KRT6B, KRT75, KRT86, KYNU, L3MBTL3, L3MBTL4, LAD1, LAMA4, LAMB1, LANCL1, LANCL2, LBP, LBR, LDAF1,
LDAH, LDHA, LDLRAD3, LGALS12, LGALS9, LHFPL1, LHFPL6, LHX2, LIMA1, LIMD2, LIN9, LINGO1, LINGO3, LIPG, LIPH, LITAF, LMNB1, LMNB2, LMO4, LNX1, LOC102724023, LOC102724428, LPAR2, LPCAT2, LRATD1,
LRFN1, LRFN4, LRIG1, LRIG3, LRRC20, LRRC26, LRRC55, LRRC8B, LRRC8C, LSM11, LSM2, LTBP3, LUZP1, LXN, LY6E, LY6K, LYNX1, LYNX1-SLURP2, LYPD6, LYPD6B, MACROD1, MACROH2A2, MAD2L1, MAD2L2, MAGEB4,
MAGI3, MALL, MAML1, MANBAL, MAP3K5, MAPK10, MAPKAPK3, MARCKS, MARCKSL1, MARS2, MAT2A, MAZ, MBOAT1, MBOAT2, MCC, MCIDAS, MCL1, MCM10, MCM3, MCM4, MCM5, MCM6, MCM7, MCOLN3, MCU,
MDK, MEGF10, MEIS2, MELK, METAP1, MEX3A, MGAT4A, MGMT, MGP, MGST2, MICB, MINDY4, MIS18A, MKI67, MLH3, MLLT6, MMACHC, MMP15, MMP7, MMS22L, MND1, MOB3A, MPG, MPHOSPH6, MPND,
MPP2, MPP3, MPRIP, MPZL1, MPZL2, MREG, MRGBP, MRM2, MRPL11, MRPL35, MRPL9, MRPS6, MRPS7, MRTO4, MSI1, MSL3, MSRB3, MT2A, MTA1, MTARC1, MTF2, MTHFD1, MTMR1, MTX2, MX1,
MYB, MYBL2, MYC, MYCN, MYD88, MYEOV, MYH9, MYO1E, MYOF, MYORG, MYRF, NAB2, NAE1, NAGS, NAP1L4, NASP, NAXE, NBPF10, NBPF8, NCAPD2, NCAPD3, NCAPG, NCAPG2, NCAPH, NCK2,
NCMAP, NCOA4, NCS1, NDC1, NDC80, NDE1, NDRG2, NDST1, NECTIN1, NEDD1, NEFH, NEIL3, NEK2, NEK3, NEK6, NELFCD, NEMP1, NES, NETO2, NEURL1B, NFAM1, NFASC, NFE2L3, NFIB, NFKB1,
NFKBIA, NFKBIZ, NFYC, NHERF2, NHSL1, NIN, NINJ1, NINL, NIPSNAP3B, NKD1, NKRF, NKX1-2, NKX3-1, NLGN3, NME1, NME4, NMNAT2, NOC3L, NOL9, NONO, NOP16, NOP56, NOPCHAP1, NOX1, NPAS2,
NPPC, NPRL2, NR2C2, NRARP, NRGN, NRIP1, NRP1, NRROS, NSD1, NSD2, NSMCE4A, NSMF, NSUN7, NT5C, NT5C3B, NTN4, NTPCR, NUDT1, NUDT15, NUF2, NUP107, NUP188, NUP205, NUP210, NUP62,
NUSAP1, NWD1, NXN, OAS2, OAS3, OLFM2, OLFM4, OPN3, OSBP2, OXGR1, P2RY2, P2RY6, PABIR2, PACSIN1, PADI2, PADI3, PALD1, PALM, PALM3, PALMD, PALS2, PAPPA, PAQR4, PAQR5, PAQR8,
PARD6G, PARP14, PARVA, PATZ1, PAX7, PBK, PBLD, PBX1, PBX3, PBX4, PCDH18, PCDHB3, PCDHB9, PCDHGB1, PCDHGB5, PCGF3, PCIF1, PCLAF, PCNA, PCNX2, PCSK6, PDCD2, PDE4B, PDE6D, PDGFC,
PDLIM5, PDSS1, PDZK1IP1, PER2, PER3, PFKM, PGAP1, PGBD1, PGLYRP2, PGRMC1, PHC2, PHETA1, PHF11, PHF19, PHF2, PHLDA1, PHLPP1, PHTF1, PI3, PIK3R3, PIP4K2B, PITPNB, PITPNM2, PITPNM3, PITX1,
PKM, PKN1, PKN3, PLA2G2A, PLAAT1, PLAAT2, PLAAT4, PLAGL2, PLAU, PLBD1, PLCB2, PLCB4, PLCG1, PLCH1, PLD2, PLEKHA2, PLEKHA4, PLEKHA6, PLEKHA7, PLEKHG2, PLEKHG3, PLEKHH1, PLEKHO1, PLEKHS1, PLK1,
PLK2, PLK4, PLOD1, PLPP2, PLPP3, PLSCR1, PLSCR3, PLXDC2, PLXNA1, PLXNA2, PMEPA1, PNMA2, PODXL2, POFUT1, POLA1, POLD3, POLE, POLG2, POLK, POLR1A, POLR1E, POLR1F, POLR2G, POLR2I, POLR2L,
POLR3C, POLR3K, POMGNT1, PON2, PON3, POTEF, POU2AF1, POU2AF2, PPIF, PPM1E, PPM1J, PPP1CC, PPP1R1B, PPP2R1B, PPP2R5D, PPY, PRAG1, PRC1, PRDM1, PRG2, PRICKLE2, PRIM1, PRKAR2B, PRKCD, PRKCQ,
PRKD3, PRKDC, PRKX, PRMT3, PRMT6, PROM1, PROM2, PRPF38B, PRPSAP1, PRR11, PRR19, PRR5L, PRRX2, PRXL2B, PSD4, PSEN2, PSMA4, PSMB8, PSMD1, PSMD11, PSME2, PSME3, PSPC1, PSRC1, PTBP1,
PTCHD1, PTGER3, PTGFRN, PTGIS, PTK7, PTPMT1, PTPN1, PTPN3, PTPN9, PTPRG, PTPRJ, PTTG1, PUS7, PXDN, PYCARD, QTRT2, RAB11FIP1, RAB11FIP3, RAB15, RAB23, RAB29, RAB31, RAB33B, RAB3B, RAB3D,
RAC2, RACGAP1, RACK1, RAD21, RAD51, RAD51C, RAD51D, RAD54B, RAD54L, RAI1, RALB, RALY, RAN, RAP1GAP2, RAP2B, RAPGEF4, RAPGEF5, RARG, RASA4, RASA4B, RASGEF1B, RASGEF1C, RASSF10, RASSF2, RASSF8,
RBBP4, RBBP7, RBL1, RBM38, RBM46, RBMS2, RBMX, RBP1, RBP4, RBPMS2, RCAN3, RCBTB1, RCC1, RCC2, RCOR2, RCSD1, RELB, RERG, REXO5, RFC3, RFC5, RFWD3, RFX5, RGMA, RGS12,
RGS2, RGS6, RHBDF2, RHBDL2, RHBG, RHPN2, RIBC2, RIMS3, RIN3, RIOX1, RIPOR2, RMI1, RNASEH2A, RNF122, RNF130, RNF144A, RNF175, RNF220, RNF227, RNF8, RPL12, RPL36, RPLP1, RPS6KA5, RRM2,
RRP1B, RRP36, RTF1, RTKN2, RTN4RL1, RTTN, RUMY2, RUMY4, RUVBL1, S100A11, S100A2, S100A7, S100A7A, S1PR3, S1PR5, SAA2, SAAL1, SACK1B, SACK1D, SALL2, SAMD1, SAMHD1, SANBR, SAP30, SAP30L,
SAV1, SBK1, SCAMP5, SCARA3, SCML2, SCN1B, SCNN1B, SCUBE3, SDC1, SDHAF4, SDR42E1, SEC14L3, SEC14L4, SEH1L, SELENON, SELENOW, SEMA3F, SEMA4B, SEMA4D, SEMA6B, SEPHS1, SEPTIN11, SEPTIN8, SERPINA3, SERPINB2,
SERPINB5, SERTAD4, SESTD1, SETMAR, SF3B3, SFPQ, SFRP1, SGK1, SGO1, SGO2, SH2B3, SH3BP4, SH3KBP1, SH3PXD2A, SH3PXD2B, SH3RF1, SH3RF2, SH3RF3, SH3TC2, SHANK3, SHB, SHC3, SHF, SHMT1, SHROOM3,
SIGMAR1, SIM2, SINHCAF, SIRPA, SIX1, SKA1, SKA3, SLC12A2, SLC15A3, SLC16A10, SLC16A14, SLC16A2, SLC1A3, SLC22A23, SLC23A1, SLC25A13, SLC25A19, SLC25A21, SLC25A5, SLC27A3, SLC28A3, SLC29A1, SLC29A4, SLC2A14, SLC34A2,
SLC35D4, SLC35F2, SLC35G1, SLC37A1, SLC38A1, SLC38A2, SLC39A1, SLC39A10, SLC39A8, SLC41A1, SLC43A3, SLC44A2, SLC45A3, SLC48A1, SLC4A11, SLC52A3, SLC5A6, SLC5A8, SLC6A11, SLC6A14, SLC6A2, SLC9A8, SLCO2A1, SLCO3A1, SLURP1,
SLURP2, SMAD1, SMAGP, SMARCA4, SMARCC2, SMARCD1, SMARCD2, SMC4, SMG9, SMIM29, SMOX, SMURF1, SNCAIP, SNN, SNX6, SOCS6, SOD1, SORBS1, SORD, SORT1, SOSTDC1, SOWAHD, SOX11, SOX13, SOX4,
SP6, SPAG5, SPATA13, SPATS2, SPC24, SPC25, SPDEF, SPDL1, SPECC1, SPIDR, SPINDOC, SPNS2, SPPL3, SPRY1, SPRY4, SPTB, SPTBN1, SPTBN2, SPTSSB, SRC, SRCIN1, SRD5A1, SRPK1, SRSF2, SRSF3,
SRSF7, SSH2, ST3GAL1, ST3GAL5, ST6GAL1, ST6GALNAC5, STAP2, STARD13, STARD8, STARD9, STAT3, STAT5A, STAT6, STEAP1, STEAP4, STIL, STING1, STIP1, STK4, STMN1, STOX1, STS, STX6, SUFU, SULF2,
SULT2B1, SUMO2, SUN2, SUPT16H, SUV39H2, SV2C, SVBP, SVIL, SWAP70, SYK, SYNE2, SYNGAP1, SYNGR1, SYT12, SYT7, TACSTD2, TAF15, TALDO1, TANC1, TAPBP, TBC1D1, TBC1D8, TBX19, TBXAS1, TCAF1,
TCF20, TCF7, TCF7L1, TCN2, TCOF1, TEAD2, TEAD4, TECR, TEF, TESMIN, TET3, TFAM, TFAP2C, TFCP2L1, TGFB2, TGFBR2, TGFBRAP1, TGIF2, THUMPD2, THYN1, TIAM1, TICRR, TIFA, TIMELESS, TIMM10,
TIMM22, TINAGL1, TIPE1, TKFC, TLE2, TLE3, TLE4, TLE5, TLR1, TLR2, TM4SF1, TMCO4, TMED8, TMEM106C, TMEM109, TMEM164, TMEM201, TMEM229B, TMEM237, TMEM268, TMEM270, TMEM38A, TMEM39B, TMEM51, TMEM54,
TMEM63A, TMOD1, TMPRSS13, TMPRSS2, TMPRSS4, TMSB10, TMTC4, TNFAIP8, TNFRSF11A, TNIP1, TNS3, TOE1, TOMM22, TOMM34, TONSL, TOP2A, TOR1A, TP53, TP53I11, TPM1, TPX2, TRAF3, TRAF5, TRERF1, TRIB2,
TRIM13, TRIM14, TRIM21, TRIM22, TRIM26, TRIM32, TRIOBP, TRMT2B, TRMT5, TROAP, TRPS1, TSC22D3, TSKU, TSPAN14, TSPAN2, TSPAN3, TSPAN33, TSPAN9, TSPYL1, TTC12, TTC4, TTC7B, TTC9, TTF1, TTF2,
TTI1, TTK, TTLL12, TTLL4, TUBA1B, TUBA1C, TUBB, TUBB6, TUBGCP3, TUBGCP4, TUSC3, TWNK, TYMS, TYRO3, UBASH3B, UBE2C, UBE2D1, UBE2E1, UBE2E3, UCK2, UCKL1, UCP2, UHRF1, ULK2, UNC119,
UNG, USB1, USP13, USP39, USP46, UTP20, UTP4, UXT, VANGL1, VANGL2, VASH2, VAV2, VCL, VDR, VGLL1, VIPR1, VNN2, VPS72, VRK1, VSIG10, VSNL1, VSTM2L, VWA2, WDHD1, WDR1,
WDR12, WDR5, WDR76, WEE1, WNT10B, WNT5B, WSB2, WT1, WWC1, WWC3, WWOX, XAF1, XBP1, XRCC2, XRN2, XXYLT1, YAP1, YBX3, YEATS2, YIPF1, YPEL1, YTHDF2, YWHAE, YWHAH, YWHAQ,
ZBED5, ZBTB39, ZBTB7C, ZC3H4, ZC3H7B, ZC4H2, ZCCHC3, ZDHHC13, ZFHX2, ZFP36L2, ZFP64, ZFP69, ZFP90, ZFTA, ZFYVE21, ZGRF1, ZNF100, ZNF101, ZNF106, ZNF124, ZNF180, ZNF185, ZNF195, ZNF207, ZNF232,
ZNF257, ZNF273, ZNF300, ZNF317, ZNF32, ZNF346, ZNF367, ZNF385A, ZNF385C, ZNF395, ZNF407, ZNF43, ZNF431, ZNF440, ZNF45, ZNF486, ZNF496, ZNF519, ZNF611, ZNF620, ZNF625, ZNF648, ZNF66, ZNF689, ZNF695,
ZNF703, ZNF704, ZNF71, ZNF714, ZNF738, ZNF74, ZNF761, ZNF792, ZNF821, ZNF827, ZNF845, ZNF85, ZNF90, ZNF93, ZNRF1, ZNRF3, ZSCAN2, ZSCAN9, ZWINT

Study: GSE135514
